# ESRRG

Organism: Homo sapiens
Source: Harmonizome dataset LINCS L1000 CMAP CRISPR Knockout Consensus Signatures
Set type: gene perturbation
Association: gene-gene associations by differential expression of gene A following perturbation of gene B
Measurement: gene expression by L1000 assay

estrogen-related receptor gamma. This gene encodes a member of the estrogen receptor-related receptor (ESRR) family, which belongs to the nuclear hormone receptor superfamily. All members of the ESRR family share an almost identical DNA binding domain, which is composed of two C4-type zinc finger motifs. The ESRR members are orphan nuclear receptors; they bind to the estrogen response element and steroidogenic factor 1 response element, and activate genes controlled by both response elements in the absence of any ligands. The ESRR family is closely related to the estrogen receptor (ER) family. They share target genes, co-regulators and promoters, and by targeting the same set of genes, the ESRRs seem to interfere with the ER-mediated estrogen response in various ways. It has been reported that the family member encoded by this gene functions as a transcriptional activator of DNA cytosine-5-methyltransferases 1 (Dnmt1) expression by direct binding to its response elements in the DNMT1 promoters, modulates cell proliferation and estrogen signaling in breast cancer, and negatively regulates bone morphogenetic protein 2-induced osteoblast differentiation and bone formation. Multiple alternatively spliced transcript variants have been identified, which mainly differ at the 5' end and some of which encode protein isoforms differing in the N-terminal region. [provided by RefSeq, Aug 2011] (NCBI Entrez Gene Database, 2104)

Increased expression (249):
MAP7, TNNT1, HSPB1, SCGB2A1, METRN, ECM1, RTN2, NNMT, ADIRF, LCN2, AK1, MSLN, RND3, GREM1, SLPI, SGK1, BLNK, AMOTL2, HSPA1A, CA2, KLK10, SLC38A1, MMP1, CTSD, BGN,
EIF5A, HSPB8, HTRA1, CLU, NOTCH1, MGLL, TPPP3, LSM5, CLC, CCNA2, LXN, GADD45A, PCLAF, CXCL12, CLDN3, WWC1, EEF1A2, CCN2, POLR2I, BIN1, NT5E, CLIC5, XIC, S100P, CRYAB,
DYNLL1, LAMP5, HBD, INHBA, CAPN1, FOLR1, BMP4, TSPO, S100A8, GAS1, COL10A1, TNNC1, PELI1, ISYNA1, GPX3, CRISP3, DOCK9, SPINT1, PTK2B, TOB1, EXPH5, FBLN5, NEAT1, SHB, MMP9,
S100A4, PHACTR2, RRAGD, MFAP5, EPS8L1, SUPV3L1, ELANE, TSPAN1, MB, CHI3L1, GUCY1A1, QPRT, CRABP2, CILP, PRG2, CAMP, CDKN2A, AOC1, SMC1A, ALDH3A2, FILIP1L, DNAJA3, H1-2, SLC39A8, RFTN1,
ANGPT1, RARRES2, SLCO4A1, DDAH1, TFRC, GAS6, DAB2, PLAAT3, MYL11, CUEDC1, IDH2, EDN1, AREG, SFRP4, CA12, TNNI1, TPD52L1, IER5, PERP, P2RX5, SERPING1, PDGFRA, CDH11, PLK1, THBS2,
KLF6, CHP1, SEPTIN11, VNN1, TAGLN, AOPEP, TNNI2, CHST15, ECHDC3, CYP2J2, CGA, TSPAN12, PPP1R14B, TYMS, SLC31A2, ESRP1, RAP1GAP2, FZD2, SDC1, CLEC11A, CKM, ACTN1, SLC4A2, KLF9, PAPSS2,
NXN, ATP2A3, KANK1, NCOA3, PCOLCE, KCNK5, IFI6, RAPGEF5, PLEKHM1, COXFA4L2, KLK6, PLPP2, HIP1, TBC1D8, CEACAM5, ZNF423, SLC27A2, CCNE1, MUC1, OSBPL3, CEL, NDUFS7, CHAC1, PPL, RIPK4,
NID2, RGS19, PHLDA2, DEFA4, LIMCH1, TXN, TECR, CTBP2, MYL1, ESR1, PPIB, TFPI2, ASPN, ELN, AMH, PDLIM3, SDC2, INAVA, ZNF91, RIDA, MYL6B, CCND3, SWAP70, HMGCS2, EMX2,
SHMT1, H2BC5, PTGER2, S100A12, CSK, SLC17A3, CPT1A, PXDC1, TIMP3, PDLIM5, HERC2, TIMP2, ENG, AQP3, GAMT, ADCY9, TUBA4A, DUSP1, ACTA1, PDGFRB, NPDC1, DACH1, IFRD2, OSBPL1A, ALDOA,
GAREM1, TXNL4A, MBD2, ALAS1, TCN1, EPS8L2, FSCN1, COX17, STX3, LY6E, DCN, VCAM1, FUT1, TRAPPC6A, FTH1, COX5A, NUTF2, MPO, CLIC3, DPYSL2, SPON1, ASAP2, AEBP1, ZNF264

Decreased expression (250):
RNPS1 ADO COL4A5 KDM5D BCHE TUBB2A EIF1AY NIBAN1 NRN1 RPS4Y1 CAV1 ENO2 TNFSF10 ELOVL5 GPC3 SLC16A1 S100B A2M DIRAS3 LBH FCGBP AKR1B10 AP2B1 PTPRZ1 CD99
CCR7 TYRP1 CHN2 DRC9 TKTL1 SRC EGR2 STEAP1 ZNF266 ACP3 PLP1 CHI3L2 IL2RB SELENOP SSX1 PRAME SMARCA1 TMEM45A CD2 ZNF226 CPVL KRT6A PMEL COPS7A RERE
SOAT1 GREB1 SPRED2 PRF1 IFI16 RRAGA MAOA CD1E SI ATXN1 COL15A1 TGFBR3 SERPINE2 CST3 GDI2 COL4A6 SNAP25 KRT1 TREM1 STK17A GPM6B DDX3Y CSRP3 TAX1BP1 SSBP2
JARID2 FBXO11 GZMH KRT17 ZNF410 CCT4 SLC25A36 FGFR1 ARG2 TP63 SERPINA3 MLANA MAN2A1 ALDH9A1 GPC4 ALDH1A2 OLFM4 IGFBP1 IGFBP5 XPO7 CAPRIN1 LORICRIN KRT14 KDM3A GCLC
MIA3 TYR SIRT3 CCL18 TMC5 TTC3 KIFAP3 FABP7 CD1D COPA AIM2 XCL1 DHRS11 MPPED2 RORA CD1B SMARCA2 PCCB CPD RELB RALB DNMBP WWOX TNFSF4 TPTE
CSGALNACT1 SFN GZMA TRIB2 C1orf115 SPRR1B KRT15 SCGB1A1 RHOA GYG2 ATP1A1 SETMAR NLGN4X CSTA HSPA12A GSTA4 S100A7 SPARCL1 KLK2 SSPN PHB2 COL21A1 MLH1 TMEM255A ITM2A
REG3A ARMCX6 CCL4 UBE2E3 KYNU CCPG1 APLP2 AFP KCNN2 IRS2 PAQR3 PEX12 DDIT3 ST3GAL6 BCL2A1 CHIC2 BHLHE40 POLB ACKR1 APOC2 ITPR1 NCAM1 TUBB2B LGALS3 ENTPD1
SCN3A LY6D IFT52 KAT7 GSTM3 BCL11B PTBP2 ADRA2A TIMM22 CXCL8 PLA2G5 MAGEA3 RPS6KC1 GIMAP5 BCAT1 CD86 MBNL3 TSPYL5 HNRNPC KLHL7 RNFT2 DHTKD1 ABCG2 PTGES3 PLAT
AP1S2 PKP1 F13A1 CCL20 RNF167 TSPAN8 FGR COCH ALG13 NKX2-2 EPAS1 PSMD10 NTS SEPTIN9 PGC LCK B4GALT4 KHNYN CCL5 CXCL5 CSN3 TMEM135 AQP9 MARCHF8 SHTN1
TMEM100 FAM168A SNX10 GPR65 ACP6 VLDLR SORD NR0B1 EIF2AK2 PLCB1 CD3E ROBO1 PER3 MARS1 NOVA1 BBS4 NAP1L2 GPD1L FOLH1B USP15 F8 CYP26B1 RWDD2A RTRAF CCKBR

Link: https://ncbi.nlm.nih.gov/gene/2104
